# Ligustrazine_KATO III

Organism: Homo sapiens
Source: Harmonizome dataset Tahoe Therapeutics Tahoe 100M Perturbation Atlas
Set type: drug perturbation
Association: gene-drug perturbation associations by differential expression of gene following drug perturbation
Measurement: gene expression by RNA-seq

Ligustrazine perturbation in KATO III cell line (Tahoe Therapeutics)

Increased expression (100):
HSPA5, PDIA3, HSP90B1, AHNAK, HYOU1, CANX, GFPT1, HSP90AB1, GARS1, TES, GOLGA4, KDM3A, HNRNPA2B1, MBNL2, FAM13A, P4HB, ZFAND3, KRT18, PPP1R15A, KRT17, CALR, PDIA6, COPB2, IARS1, FGFR2,
FNDC3B, SPTBN1, KDM6A, XPO1, ANXA2, PDIA4, OGA, CTNNA1, NDRG1, H1-0, RAD23B, MYH9, OGT, TRIM2, RAB6A, CNOT1, HELZ, EEF2, PLEC, TNKS, CCNY, ENO1, SEL1L, SEC23B, ERO1A,
ADAM17, P4HA1, CTNND1, ZNF292, NUP58, DNAJB11, FTH1, PCBP2, ESRP1, NBAS, TM9SF3, KLHL29, ANKRD11, BIRC6, USP9X, MUC17, KMT2C, DSPP, ITGA6, RBPJ, SEC61A1, TRA2A, KRT19, YTHDC1, PICALM,
RBM33, RLIM, YWHAZ, SUPT5H, PGK1, ERRFI1, MATR3, TNFRSF10B, UBR5, DDX6, PTK2, AFTPH, SPAG9, LYZ, SERINC1, IGF2BP2, ARCN1, RAD21, SRP54, TPT1, ARHGEF12, CCDC47, ANXA11, CLINT1, EEF1A1

Decreased expression (100):
- LMO7 (LIM domain 7)
- TMC5 (transmembrane channel like 5)
- TMSB10 (thymosin beta 10)
- RPS6 (ribosomal protein S6)
- GAPDH (glyceraldehyde-3-phosphate dehydrogenase)
- EHBP1 (EH domain binding protein 1)
- HSP90AA1 (heat shock protein 90 alpha family class A member 1)
- B2M (beta-2-microglobulin)
- LOC102724023 (glutamine amidotransferase class 1 domain containing 3B)
- BPTF (bromodomain PHD finger transcription factor)
- ATP1B1 (ATPase Na+/K+ transporting subunit beta 1)
- SLC38A2 (solute carrier family 38 member 2)
- MAML2 (mastermind like transcriptional coactivator 2)
- IMMP2L (inner mitochondrial membrane peptidase subunit 2)
- IFI27 (interferon alpha inducible protein 27)
- RPS19 (ribosomal protein S19)
- EFNA5 (ephrin A5)
- CEACAM5 (CEA cell adhesion molecule 5)
- GMDS (GDP-mannose 4,6-dehydratase)
- CEMIP (cell migration inducing hyaluronidase 1)
- S100P (S100 calcium binding protein P)
- ITGA2 (integrin subunit alpha 2)
- RPL28 (ribosomal protein L28)
- RPS2 (ribosomal protein S2)
- RPS3 (ribosomal protein S3)
- RNF213 (ring finger protein 213)
- ASPH (aspartate beta-hydroxylase)
- RPLP1 (ribosomal protein lateral stalk subunit P1)
- PTPRK (protein tyrosine phosphatase receptor type K)
- NCEH1 (neutral cholesterol ester hydrolase 1)
- RPL9 (ribosomal protein L9)
- MYO1D (myosin ID)
- HLA-B (major histocompatibility complex, class I, B)
- BCAS3 (BCAS3 microtubule associated cell migration factor)
- GPRC5A (G protein-coupled receptor class C group 5 member A)
- ATM (ATM serine/threonine kinase)
- H3-3B (H3.3 histone B)
- ABCC3 (ATP binding cassette subfamily C member 3)
- ACTG1 (actin gamma 1)
- MTUS1 (microtubule associated scaffold protein 1)
- TMEM45B (transmembrane protein 45B)
- INTS6 (integrator complex subunit 6)
- RAD51B (RAD51 paralog B)
- PTMA (prothymosin alpha)
- ATRX (ATRX chromatin remodeler)
- UGCG (UDP-glucose ceramide glucosyltransferase)
- YAP1 (Yes1 associated transcriptional regulator)
- OGDH (oxoglutarate dehydrogenase)
- S100A11 (S100 calcium binding protein A11)
- TMTC2 (transmembrane O-mannosyltransferase targeting cadherins 2)
- PHF14 (PHD finger protein 14)
- TUBB4B (tubulin beta 4B class IVb)
- C6orf132 (chromosome 6 open reading frame 132)
- C6orf62 (chromosome 6 open reading frame 62)
- RBBP6 (RB binding protein 6, ubiquitin ligase)
- RPS25 (ribosomal protein S25)
- TNRC6B (trinucleotide repeat containing adaptor 6B)
- LIMA1 (LIM domain and actin binding 1)
- ZBTB20 (zinc finger and BTB domain containing 20)
- PNRC1 (proline rich nuclear receptor coactivator 1)
- PLSCR1 (phospholipid scramblase 1)
- SLCO1B3-SLCO1B7 (SLCO1B3-SLCO1B7 readthrough)
- GPATCH8 (G-patch domain containing 8)
- CASK (calcium/calmodulin dependent serine protein kinase)
- CD55 (CD55 molecule (Cromer blood group))
- RPL18 (ribosomal protein L18)
- TXNRD1 (thioredoxin reductase 1)
- WWC1 (WW and C2 domain containing 1)
- PARP14 (poly(ADP-ribose) polymerase family member 14)
- RABGEF1 (RAB guanine nucleotide exchange factor 1)
- RPL26 (ribosomal protein L26)
- RPS8 (ribosomal protein S8)
- SOX4 (SRY-box transcription factor 4)
- ESF1 (ESF1 nucleolar pre-rRNA processing protein)
- RPS16 (ribosomal protein S16)
- PRAG1 (PEAK1 related, kinase-activating pseudokinase 1)
- SERPINB1 (serpin family B member 1)
- STAT1 (signal transducer and activator of transcription 1)
- IFI6 (interferon alpha inducible protein 6)
- VMP1 (vacuole membrane protein 1)
- ZC3HAV1 (zinc finger CCCH-type containing, antiviral 1)
- PCSK5 (proprotein convertase subtilisin/kexin type 5)
- EFNB2 (ephrin B2)
- TNFRSF21 (TNF receptor superfamily member 21)
- MUC1 (mucin 1, cell surface associated)
- ZFP36L2 (ZFP36 like 2 zinc finger CCCH-type)
- MTAP (methylthioadenosine phosphorylase)
- RPS21 (ribosomal protein S21)
- LLGL2 (LLGL scribble cell polarity complex component 2)
- RNF43 (ring finger protein 43)
- LRRTM4 (leucine rich repeat transmembrane neuronal 4)
- CDK6 (cyclin dependent kinase 6)
- LMNA (lamin A/C)
- IFITM1 (interferon induced transmembrane protein 1)
- ZC3H12B (zinc finger CCCH-type containing 12B)
- SHB (SH2 domain containing adaptor protein B)
- SEC61G (SEC61 translocon subunit gamma)
- RALGAPA2 (Ral GTPase activating protein catalytic subunit alpha 2)
- MBNL1 (muscleblind like splicing regulator 1)
- EIF2AK2 (eukaryotic translation initiation factor 2 alpha kinase 2)
